CDKN2AIP
Homo sapiens, Harmonizome dataset CM4AI KOLF21J CRISPRi Gene Perturbation Atlas

CDKN2A interacting protein.  (NCBI Entrez Gene Database, 55602)

Set type: gene perturbation
Association: gene-gene perturbation associations by differential expression of gene A following perturbation of gene B
Measurement: gene expression by RNA-seq

Increased expression (328):
CYP4Z1, CD248, NME5, MESP2, NPIPB15, PLET1, TACSTD2, PLAC8, SPRR2F, GOLGA6L7, ARGFX, GPR37L1, C8orf48, DDTL, TLCD2, WDR93, SNX31, IRGM, AOC3, PRRT4, NOD2, SLC46A1, OXSM, SLC6A18, AGT,
B3GALT2, TRPC5OS, PTGS1, TMEM74B, RASA4, ADAM12, GLRB, ANXA13, GPR183, SLC1A2, SULT2B1, CFAP126, C1QTNF6, MEP1B, BTN1A1, SYCP2, SCN2B, HEATR9, SIX1, SLC6A2, SLC5A9, C1orf53, KDELR2, LRRD1, VTN,
SDR9C7, NTRK1, PDE6C, HTR6, ELF4, CELF3, PLIN1, SPINK6, TRPV5, RGL4, COPZ2, RGPD6, KIAA2012, ZNF324, DLX4, PLK5, GMNC, SPINK13, LBX2, BHMT2, CAPS, TMEM126B, SP6, FAM221B, TRIM72,
NCMAP, CRB1, DCAF4L1, BTLA, MBLAC1, TMEM100, HGF, RRAD, OSR2, SKOR1, GJB3, SLC15A5, C19orf67, PBOV1, SHCBP1L, LDHC, CATSPERH, STING1, EIPR1, OTOF, OTOA, GBP7, BEND2, MGAM, MGAT4D,
HTRA3, SPEM1, MLN, PDF, TTLL13, TMPRSS7, VSIG1, MMP24OS, VSIR, TEX53, EXOC1L, REELD1, SPMIP8, C17orf114, ZNF593OS, SMIM30, H4C14, CLEC20A, GSTT4, MPIG6B, TAFA3, CABCOCO1, YJU2B, PLAAT4, FH,
OR7D2, RPL10, DNASE2B, HCN1, CXCL16, RPS6KC1, LIX1, OLAH, LOC124906892, CLDN9, TUBA3D, MAP1LC3C, RPS18, PRB4, DDX46, CD300E, MYH15, SH3TC2, MROH5, CCDC42, PROM1, ASIC4, TAS1R1, STARD6, OOSP1,
ABHD15, SPAG4, C7, UTS2, RGS22, C1QL3, CFAP45, TBX3, RAET1E, ITLN2, ZNF703, SLC13A5, GABRB1, EXTL1, SPAST, TCAP, OTC, ARL4A, SPANXC, HSPA1L, SLC38A8, CYP1A1, SYF2, CCNI2, MR1,
DNAJC28, PRSS55, NOTCH4, OR14K1, FCN3, MYLK2, SLC40A1, TBPL2, GBA3, DCAF12L1, DUSP26, PDCL2, ENDOU, KLF1, TLL1, WDR43, CHIT1, C8B, SPEF1, PRSS38, ITGB3, CHCHD7, GOLGA8B, TPPP2, NT5DC4,
GFRAL, PDCD1LG2, HS6ST3, NCKAP5L, C8orf89, PLA1A, CDH10, CLEC4G, CBX5, IL36R, GABRR3, FIBIN, PCDHGA4, MUC17, TYMS, CTSF, COMP, TEX19, PATE4, B4GALNT3, PRR22, FXYD2, AMIGO3, CLEC18B, ANKRD30B,
NLRP6, VWC2L, ZNF396, CLNK, WNT4, ADAM18, SHISA3, TMEM215, RHOJ, ELL3, HARBI1, TTC29, CNGB1, HIC1, C22orf39, GPAT2, SLC10A4, FKBP1C, CXorf58, FARS2, CYP4B1, DHRS7, MMP10, TAS2R46, CROCC2,
IL26, GLT6D1, AMER2, GH2, FGF18, CASQ1, PPEF2, CERCAM, CCNA1, CPLX1, FITM1, MEST, TGM2, LPAR5, SLC28A1, GRAPL, ABCA13, GPR149, ABCD2, C11orf42, DCAF13, PINX1, LPIN1, COPS8, CIAO3,
GTF2A1, HEATR6, RPL8, RAB27A, PASK, CAPZA1, HECTD4, SET, ZNF511, SPATA21, PLD2, SMIM1, SSUH2, CFAP20, KMT2D, PRDX4, CACNA2D3, MKS1, ST3GAL3, PRRC1, PARP2, USP44, MLF1, PRXL2A, MINK1,
ACAT1, FKBP3, DDX6, SMAD3, DPAGT1, EPAS1, NEK3, TPT1, ARHGEF2, CILK1, CHMP6, PIK3CA, RTL6, ZFR, MIS18A, EMC2, TPI1, NRXN1, TELO2, SLC4A4, AP2M1, AEBP1, PCID2, EGLN3, ITGB8,
ZBED4, CCT5, PRP4K

Decreased expression (184):
KLK1, TAF10, CD79B, CD82, ANG, ZNF79, NR5A2, GTF2A2, GLB1L, IRF7, LOC124902694, ZC2HC1C, OPN1SW, SEMA3C, BARX1, WDHD1, ARL11, MAPK15, PP2D1, UBE2QL1, SLC30A10, SAMD11, CIB2, ZSCAN2, GUCA1B,
HYPK, HIPK4, CDKN1A, C8orf76, BCHE, OXCT1, PARP16, ZNF234, RABL2A, PRICKLE4, KISS1R, ANGPT4, UQCRC2, TRIB3, CFAP70, SLC22A6, SLC22A9, INTS7, TOR4A, FTCD, CITED4, RBM20, ZNF441, VSTM5, KHDC1,
DCDC2B, TAGLN, SLC2A3, DLGAP4, ALX4, CLDN18, RIPK2, CITED1, CFAP141, SLX9, TMEM121B, INSL3, AJM1, PGLS, UVSSA, TMPRSS5, SH3BP5, CTBP2, DVL3, MCAT, CRTAC1, EFCAB8, EFCAB6, ZNF541, AP1G2,
TTLL10, RASGRP2, DENND1C, TACO1, CPSF6, CDC45, DCXR, ASCC1, B3GALT6, ZDHHC21, LINGO3, DXO, ALAD, PRB3, HELZ2, CCSER2, GFPT2, PPP6R1, SMYD4, ACTN3, TCERG1, ARHGAP5, SLC7A6OS, OST4, DMWD,
TRPA1, PDK2, ZBTB7C, WFS1, HP1BP3, P4HA3, PPFIA3, SPATA13, TMEM253, GTF2IRD1, IKZF2, ASTE1, ZFYVE28, NDUFA7, RUNX1T1, GLE1, NPHS1, MLXIPL, CARD8, TMEM141, PREB, HOMER1, EMC1, UBN1, AKAP13,
TSPYL5, SUPT6H, PET117, SACK1H, UBA3, USH2A, SPAG1, CASP10, HMCN1, GTF2H2C, KDM2A, FADS2, KCNIP1, LANCL2, UBE2Q1, COMMD5, PET100, TIMM50, CUL4B, PURA, FKBP2, MAFA, PDE1A, MED16, SUSD6,
CIART, PDE6B, TMEM114, GDPD2, ATG10, SLC16A6, CFAP73, KCTD18, PLAAT5, AKR1C1, INSYN2B, TMEM272, SLC26A8, TMEM256, EYA4, HBQ1, MLH1, HTR1B, ENY2, TMEM229B, ICAM1, GLYCTK, TNS2, RABEP2, BCAR3,
POP5, CADPS2, STAT3, DDX24, PLPP3, CRTC3, ANKEF1, ATP5MC3, COL2A1
